LJP006 HME1 3H-HG-6-64-01-1.11
Homo sapiens, Enrichr library LINCS L1000 Chem Pert

Set type: genes differentially expressed after treatment with a drug or compound
Resource: https://clue.io/

Up-regulated or higher (72):
BAD, ABCC3, GPX3, HERPUD1, SHMT2, RGS2, STC2, NUPR1, CHPT1, GPNMB, PAWR, CPVL, BHLHE40, PER1, DDIT4, ALDH6A1, GPM6B, DDIT3, GDF15, PLPP3, CHRDL1, SLC26A2, MXI1, PSAT1, TRIB3,
JCHAIN, PTPN13, MAOB, HOXA5, TSC22D1, NFIL3, CDKN1B, ATF4, NIBAN1, NFATC3, FABP7, ANXA1, BANK1, ATF3, ARG2, HOXC6, C7, C1orf115, HSPB8, IGKC, NR2F2, TXNIP, IFRD1, LPL, ID2,
IGFBP5, ANK2, TMT1A, IGKV4-1, PRDX2, TOB1, DEPP1, CXCL12, ASCL1, SYNE3, MKNK2, NFKBIA, CRYAB, DPYD, TSC22D3, IGKV1-5, POU2AF1, ETV1, HES1, CHAC1, ANK3, ASNS

Down-regulated or lower (54):
ADRB2, ANOS1, CCL4, CCND1, CD93, CDC25A, CDCA4, CEACAM1, CEMIP2, CFB, CHGB, COL4A6, CTSZ, CXCL10, CXCL2, CXCL3, CXCL8, FASTKD5, FOSL1, G0S2, GNAS, GPX2, GRPEL1, HCAR3, HSPA1A,
IER3, IL1B, IL1RN, INA, JUN, KANK1, KRT5, KRT6B, KYNU, LCN2, MAT2A, MYC, NRG1, OLFM4, PFKFB3, PHLDA2, PI3, PIP, PPIF, PTGS2, QDPR, SERPINB2, SMAD7, THBS1, TMEM158,
TRIP13, UGDH, VSNL1, WNT5A
